HDAC2 KD human GSE22366 sample 1413
Homo sapiens, Enrichr library Gene Perturbations from GEO

Study: GSE22366
Set type: genes differentially expressed after knockdown, knockout, mutation or overexpression of the named gene
Resource: http://www.ncbi.nlm.nih.gov/geo/

Up-regulated or higher (334):
ABCC4 ABLIM1 ACAT2 ACOT9 ACP3 ACSL5 ACSM3 ACTB ACTG1 ACTMAP ACTR2 ACTR3 AHNAK AHSA1 AIF1 AKR1A1 ALDOA ALOX5AP ANXA1 ANXA2 ANXA4 ARHGDIB ARHGEF6 ARL8B ARMCX1
ARPC2 ARPC3 ARPC5 ARPP19 ATP1B3 ATP2A2 ATP6V0B AXL B2M BCOR BLCAP BTK BTN3A2 C3AR1 CALB1 CALR CAPG CAPNS1 CASP3 CBFB CCL2 CCNB1IP1 CCND2 CCND3 CCNI
CCRL2 CD48 CD52 CD53 CD55 CD63 CD69 CD9 CD99 CDC25B CELF2 CEP55 CFL1 CHP1 CLC CLIC1 CLU CMTM6 CNN2 COX17 COX8A CPA3 CREB3L2 CRYZ CSF2RB
CST7 CSTB CTSA CTSB CTSC CTSL CYTIP DAD1 DAZAP2 DBI DCPH1 DECR1 DENND5A DERL2 DHCR24 DOCK10 DSTN DYNLRB1 EBP EDEM1 EGR1 EHD2 EIF4A3 EMP3 ENO1
EPX ERO1A ESYT1 FABP5P2 FADS1 FAM111A FCER1A FCER1G FCGR2A FDFT1 FDPS FKBP4 FKBP9 FNBP1L FTL FURIN FXYD5 GABARAP GALNT1 GATA2 GCH1 GGH GLA GM2A GMFG
GNG10 GNG5 GNS GPD1L GPNMB GPR65 GSTP1 H3-3B HBBP1 HBE1 HBG2 HCLS1 HDC HECA HEXB HLA-A HMGCR HMGCS1 HMGN2 HMGN3 HNRNPH2 HPGDS HSBP1 HSP90B1 HSPA5
ID2 ID2B IDH1 IDI1 IER2 IER3 IER3IP1 IFI30 IFITM1 IFITM2 IFITM3 IL18R1 IL1B IL2RG IMPA1 INSIG1 IQGAP1 ITM2B LAMP1 LAPTM4A LAPTM4B LAPTM5 LAT LCP1 LDHA
LEPROTL1 LGALS1 LGALS3 LIPA LITAF LOC387820 LOC643576 LOC728830 LTA4H LY96 M6PR MANF MAPK6 MAT2B MEF2C MFSD1 MLC1 MLLT11 MPO MS4A3 MSMO1 MT2A MYL12B NACC2 NANS
NASP NCF4 NEDD8 NEK7 NET1 NOMO2 NOP53 NPC2 NUCB2 ORAI3 ORMDL2 OSTM1 P2RY14 PALM2AKAP2 PAPSS1 PARL PCMT1 PCYOX1L PDIA3 PDIA4 PDIA6 PDLIM1 PF4 PFDN5 PFN1
PIP4K2C PKM PLP2 PLPP1 PPBP PPIB PPIF PRCP PRDX1 PRG2 PRKCB PROS1 PSAP PSMB8 PSME2 PSME4 PTGS1 PTGS2 PTPN6 PTPRC PTTG1 RAB13 RAB8A RAC2 RAP2C
RASSF2 RBM6 RNASE2 RNASE3 RNASE6 RPL15 RPL31 RPN2 RPS13 RPS20 RPS28P4 RPSA2 RRAGD RRN3 RSAD2 RTN3 RWDD2B S100A10 S100A11 SAMSN1 SARAF SDCBP SEC11A SEC23A SEMA4D
SERPINE2 SET SFXN3 SH3BGRL3 SLC18A2 SLC25A32 SLC25A5 SLC2A3 SLC35F2 SLC38A1 SLC38A2 SLC9A6 SNRNP27 SPN SRGN SSR2 SSR4 STK26 STT3A SULT1A1 TAPBP TARP TCN1 TES THUMPD1
TIMP1 TKT TMBIM6 TMED10 TMEM164 TMEM50A TMEM59 TMSB10 TMSB4X TNIP1 TOR1A TOR4A TPM4 TPSAB1 TPSB2 TPST2 TUBA1A TUBA4A TXN TXNRD1 UBE2Z UBP1 UGDH UQCR10 UXT
VAMP8 VAT1 VIM VOPP1 VWA5A WDR6 YES1 ZNF747 ZSCAN16

Down-regulated or lower (266):
GYPC, TGS1, TRIAP1, RRP15, RPL14P1, MAN2A2, PFAS, PTP4A1, TFRC, SOD1, REPS2, WRN, HBB, ATP5PB, CDK8, HDAC2, HBS1L, IGF2BP2, MED23, RPL6, UBAC1, HEBP1, KLF1, SSB, REXO2,
TMEM14B, RPL32, POLE2, COQ8A, MRPS10, MAPRE1, ZDHHC7, HMBS, FUT1, LRBA, VPS26A, SMIM7, HSPA8, SNHG20, RAP1B, CNBP, WDR41, HBA1, MRPS33, RPL21P119, HNRNPA1P50, PEDS1-UBE2V1, TCEA1, HLTF, SNCA,
CHCHD3, GOLGA8A, LOC728844, CPOX, TOP1, SLIRP, NOP10, ERMAP, S100A6, GYPB, PIP4K2A, SAV1, CD36, TRIM28, LMO2, RPL36, PIBF1, NUCLEOLIN, HPRT1, SPTA1, ADIPOR2, ANP32B, PPIH, OAT, PFKM,
DHFR, PER2, NDUFA9, ACYP1, TSPAN13, AIDA, EPB42, CDCA4, KIF18B, KEL, SUPV3L1, DAP3, ANP32A, SLC25A15, GTPBP4, PPP1R8, GPHRB, VDAC3, SERINC5, CHSY1, C5orf15, COX4I1, USP15, HBA2, GLRX,
SYNGR1, WSB2, TFDP1, MEX3C, U2AF1, FAM114A2, RPL30, MTO1, SRI, PABPC4, EXOSC7, ATP5MF, COPS3, HNRNPA1, CBX1, MXI1, ATF1, PDHA1, HAGH, STAU1, ZNF107, MCM4, MPC2, MRPL35, BMI1,
CALM3, UTP14C, HIGD1A, MPHOSPH10, RPS3A, RBM15, EIF4A2, PPIP5K2, PTP4A2, LXN, RCL1, HBD, TMA7, GSPT1, MKNK2, AMMECR1, POMP, SLC25A37, RPL35, MMADHC, ATP5IF1, KHDC4, BCL11A, RIOX1, GLRX5,
TTC13, GOLGA7, TAF9, MLLT3, QRICH1, AHSP, GUSBP1, IARS1, ASNS, WEE1, CAT, TDG, TCERG1, DCK, PCCB, TRAK2, MREG, RPS4X, GATAD2A, HDAC1, RBMX, CSDE1, UROS, CAST, KLHL7,
NSA2, FECH, RPS24, YWHAH, KIAA0485, TPM1, CCNE1, GMPS, RPL26L1, PDCD4, GNAQ, RRM2, ATF4, ATF7IP2, ETF1, RBX1, BLVRB, MORC3, ABCE1, MTHFD2, MRPS30, CCNB1, EMC2, CAP1, PA2G4,
GLUL, LBR, TPGS2, HPS4, PSMD12, CSK, PCMTD2, AGO2, GSTK1, ATP7B, KRT18, CDC7, GAR1, ALDH1A1, IK, SRSF2, VEGFA, GTF2F2, ATP5ME, TIMM8B, MSL2, PRDX2, EPCAM, RBM22, DCAF6,
GTF3A, TUBB3, MTERF3, MBOAT2, DDIT4, ARL2, HINT1, DLD, IRF6, PRPS2, LOC440353, AKR1C3, SELENOP, PAK1IP1, MRPS17, FUBP3, GYPA, DAAM1, VBP1, FTH1P5, TIMM10, JARID2, SMS, CDH1, EPOR,
DDX21, FNBP4, HACD2, CETN3, PSMD6, PRKAR2B, UNG, IMP4, COX7A2L, METAP2, SLTM, RTN4, TARBP1, RUVBL2, COX6A1, ETS2
